# BRD-K93127801_-666_MCF7_6.0_h_10.0_um

Organism: Homo sapiens
Source: Harmonizome dataset LINCS L1000 CMAP Signatures of Differentially Expressed Genes for Small Molecules
Set type: small molecule perturbation
Association: gene-small molecule associations by differential expression of gene following small molecule perturbation
Measurement: gene expression by L1000 assay

Increased expression (49):
1060P11.3, A2M, ADGRL1, ARG2, ARNT2, BEX1, CHMP4A, CPE, CX3CR1, DLK1, EIF5A, FGFR2, FN1, GRB7, GULP1, HMOX1, HSPA1A, HSPA8, IGFBP5, LAPTM5, LGALS1, LMO3, MAPKAPK5, MT1M, NEFL,
NPTX2, NSDHL, NTS, PRR15L, PTX3, RAB29, RGS2, ROBO1, RTN2, SCNN1A, SERPINA1, SHC1, SLC24A3, SLC2A6, SNX7, SOCS2, SPON1, SYNM, SYT1, TBX3, TMT1A, TRIM2, TRPS1, VCAN

Decreased expression (22):
- CNPY3 (canopy FGF signaling regulator 3)
- TIPARP (TCDD inducible poly(ADP-ribose) polymerase)
- RRS1 (regulator of ribosome synthesis 1)
- CBLB (Cbl proto-oncogene B)
- RHOBTB3 (Rho related BTB domain containing 3)
- TBX2 (T-box transcription factor 2)
- CCNF (cyclin F)
- MYO1B (myosin IB)
- GSTA4 (glutathione S-transferase alpha 4)
- S100A2 (S100 calcium binding protein A2)
- TACSTD2 (tumor associated calcium signal transducer 2)
- SLC47A1 (solute carrier family 47 member 1)
- YBX3 (Y-box binding protein 3)
- SATB1 (SATB homeobox 1)
- TAGLN (transgelin)
- RPL36 (ribosomal protein L36)
- TPM4 (tropomyosin 4)
- FABP5 (fatty acid binding protein 5)
- WFS1 (wolframin ER transmembrane glycoprotein)
- SRC (SRC proto-oncogene, non-receptor tyrosine kinase)
- IGFBP6 (insulin like growth factor binding protein 6)
- ID4 (inhibitor of DNA binding 4)
